Organism: Rattus norvegicus
Source: Enrichr library DrugMatrix
Set type: genes differentially expressed in rat or human cells and tissues after a compound
Resource: https://ntp.niehs.nih.gov/drugmatrix/

Up-regulated or higher (308):
Aasdhppt, Acaa2, Acta1, Actr10, Adora3, Ahcy, Alpk3, Amfr, Anapc5, Ankrd10, Ankrd13c, Anp32e, Anxa1, Arf4, Arhgdib, Arl2bp, Arl8b, Asxl1, Atic, Atp5f1a, Atp5po, Atp6ap2, Atp6v1a, Atraid, Babam2,
Banf1, Bcas2, Bkgd, Bnip3l, Bpgm, Bri3, Btbd1, Btf3, Bzw1, Bzw2, C17h6orf62-ps1, C1qb, C1qbp, C1qc, Ca2, Ca3, Cand1, Canx, Capn15, Carhsp1, Ccna2, Ccng1, Ccni, Cd1d1, Cd48,
Cdc42, Cdc50a, Cdca4, Cdk1, Cdkn2c, Ceacam1, Cebpd, Cept1, Cggbp1, Chchd3, Ciao2b, Cks2, Clec4a3, Clns1a, Clpx, Cltc, Cndp1, Copb2, Cops2, Cr1l, Cs, Cul3, Cux1-ps1, Cxxc5, Cycs,
Dapk1, Ddx27, Ddx54, Dnaja2, Dstn, Dusp7, Dynll1, Egln1, Emb, Emc10, Eri1, Esd, Exosc5, Faap24, Fam117a, Fam98a, Farsb, Fastkd2, Fbxo9, Fcna, Fcnb, Fech, Fmnl3, G3bp2, Gbe1,
Gclc, Ghdc, Gins1, Glod5, Glul, Golga7, Gripap1, Gspt1, Gsta2, Hck, HIAT1, Hmga2, Hmgb2, Hnrnpa1, Hnrnpf, Hnrnpk, Hp, Hrg, Hspa2, Hspa5, Hspa8, Hspe1, Ibsp, Inhbe, Itpa,
Ivns1abp, Jchain, Katnbl1, Kcna2, Kdelr2, Pnp, Krcc1, Lage3, Lcn2, Ldha, Ldhal1, Lmo4, LOC120102456, LOC366772, LOC685548, LOC690109, Lrba, Lsp1, Lyl1, Lypla2, Macroh2a1, Maf, Marcks, Mat2b, Mcm5,
Mdh2, Memo1, Mgat3, Mgst1, Mier1, Minpp1, Mmp2, Mpc1, Mrps5, Mrps7, Msl1, Mtmr2, Nap1l4, Nek7, Nek9, Nfe2l2, Cbfb, Nipsnap3a, Nlgn2, Nme2, Nnt, Nomo1, Nptxr, Nudt21, Nup107,
Nup93, Orc6, Pabir1, Pacc1, Pan3, Papola, Papss1, Park7, Parp2, Pcbp1, Pdia3, Pecr, Pfdn5, Pgam1, Pgap6, Pgk1, Pklr, Pld2, Plk1, Plpbp, Plpp5, Pnrc2, Pola2, Polr2f, Pon2,
Popdc2, Pphln1, Ppp1cb, Ppp4r3a, Prg2, Prpf39, Prps1, Psma6, Psmc1, Ptpn11, Qki, Rab5if, Rab6a, Racgap1, Rack1, Ran, Rbis, Rbm25, Rbm3, Rbm39, Rcor1, RGD1564906, Rhoa, Rnf10, Rnpc3,
Rnps1, Rpl29, Rps11, Rps19, Rps20, Rps8, Rrm1, Rsl1d1, Runx1, Scn4a, Sdcbp, Sdf4, Sec11a, Selenof, Selenoh, Serpini2, Sertad2, Sf3b3, Sfpq, Shmt2, Skap2, Slc30a9, Slc35c1, Slc40a1, Smap2,
Snrpel1, Snx2, Snx3, Snx5, Spon2, Sppl2a, Srgn, Srsf11, Stard7, Stradb, Stt3b, Sub1, Swi5, Sypl1, Tagln2, Tcp1, Tfrc, Timm8a1, Tk1, Tmed7, Tmem14c, Tmem167b, Tmem183a, Tmem263, Tnf,
Tnfsf13, Tomm22, Tram1, Tsn, Tspan3, Tubb4b, Tubb5, Txn1, Tyrobp, Uba2, Ube2f, Ube2l3, Ubl3, Uhrf2, Uqcrc2, Urod, Usp1, Usp14, Usp2, Usp5, Vdac2, Vdac3, Vim, Vps51, Wdr1,
Xpo1, Ybx3, Yipf5, Ypel4, Zc3h15-ps3, Zfand6, Zfp644, Zfx

Down-regulated or lower (292):
Abcb6 Abtb1 Acta2 Actl6a Acyp1 Akap17a Akr1a1 Alad Alas2 Alox15 Alox5ap Anapc11 Anapc15 Anapc2 Ap2m1 Apobec1 Arap1 Arhgef12 Arl4a Arrdc1 Atg101 Atosb Atp5f1c Atp5f1d Atp5mc1
Atp5mc2 Atp5mf Atp6v1c1 Bach1 Bap1 Bloc1s2 Bsg Btbd10 Cabin1 Calm3 Casp2 Cavin2 Ccdc12 Ccne1 Cd53 Cd74 Cdc45 Cdkn3 Chd3 Chd4 Chtop Ciao2a Cic Cirsr Clk4
Cln6 Cma1 Cmtm7 Cnn2 Cnot8 Cnot9 Cnp Cnppd1 Cotl1 Cox17 Cox5a Cox7b Creg1 Csde1 Csrp1 Ctdsp1 Cxcl12 Cyb561a3 Dars1 Dazap1 Ddx1 Ddx39a Dek Dennd4b Dhrs1
Dkc1 Dnajc3 Dnase1l3 Dnmt1 Dut Eef1b2 Eef1g Eef2 Eif2s1 Eif3a Eif4a1 Eif4e2 Eif5 Emc6 Eps8 Etf1 Ewsr1 Ezh1 F5 Fam111a Fam120a Fbxo7 Fbxw5 Fen1 Fermt3
Flna Fth1 Furin Gabarap Gata1 Gatad2b Gdi2 Ggh Git2 Gpnmb Gstp1 Gtpbp2 Guk1 H1f0 H2ax H2az2 Hal Hdac1 Hemgn Hipk1 Hmgb1 Hmgn1 Hmox1 Igfbp5 Ip6k1
Isca1 Itm2c Jtb Kat2b Kcnn4 Kdelr1 Kel Khk Kifc1 Kmt2b Kmt5a Lamp1 Lamtor2 Lcp1 Lig1 Lig4 Limd2 LOC682398 Lsm5 Lsm8 Lyar Lyz2 Mag Map2k5 Map3k12
Map4k2 Mbd3 Mcm4 Mgat1 Mif Mki67 Mkrn1 Mmp14 Mpp1 Msrb1 Mxd3 Mybl2 Myh9 Ncaph2 Ndufa3 Ndufb8 Nedd4l Nop53 Npm1 Npy Nrbp1 Nsa2 Nsun2 Nudt16l1 Nup153
Odc1 Orm1 Ostf1 Pck2 Phospho1 Pik3cd Plac8 Pmvk Pom121 Ppp1ca Ppp1r18 Prdx2 Prkd3 Prph Prpsap2 Prr14 Psmb10 Psmb3 Psmb4 Psmc2 Psmc4 Psmd13 Psmd2 Psmd4 Psme4
Pth2r Ptpn18 Pts Puf60 Pycard Rab11a Rabl6 Rasa3 Rbm10 Rbm8a Rec114 Rexo2 Rfc3 Rnaset2 Rpl10 Rpl10a Rpl23 Rpl32 Rpl39 Rpl6 Rps10 Rps15 Rps17 Rps3a Rpsa
RT1-Da S100a4 S100a9 Sae1 Scoc Sdf2l1 Sdhb Septin2 Serp1 Sike1 Slpi Smad5 Smc1a Son Sparc Spc24 Spop Sptbn1 Srsf5 Stip1 Stk10 Stk38 Stmn1 Stmp1 Sumo3
Supt16h Syk Tacc3 Tbce Tcof1 Tln1 Tmcc2 Tmem256 Tnfsf12 Tnpo3 Tollip Tpcn1 Tpm4 Tpsb2 Tpt1 Trak2 Trim28 Trir Tspan8 Ttc9c Ttyh3 Tuba1b Txnip Ubl4a Ubqln4
Ubr4 Ucp2 Use1 Usf2 Usp7 Vsir Wbp2 Xpo7 Ybx1 Ypel3 Ywhag Ywhah Zbtb7a Zdhhc16 Zfp36l1 Zfp36l2 Zfp469

Gene list: Ethanol-3000 mg/kg in Saline-Rat-Bone marrow-1d
